# SARS-ddORF6_84Hour_23935999_GSE47961

Organism: Homo sapiens
Source: Harmonizome dataset GEO Signatures of Differentially Expressed Genes for Viral Infections
Set type: virus perturbation
Association: gene-virus associations by differential expression of gene following viral infection
Measurement: gene expression by microarray

Increased expression (300):
CCDC59, COA6, UBC, EDEM1, THAP1, IFI44L, TYW3, XAF1, ARID5B, SELENOS, IFITM1, HSP90B1, YRDC, LTV1, NAPG, DUSP12, SLC25A32, RCL1, VCPIP1, YES1, USP12, FAM76B, IFITM3, POLR2H, C8orf76,
TLK2, LIPH, CLIP4, CDKAL1, CPEB4, TRIP12, CA2, ING3, WDR5, MYO16, MVD, STRN3, ADAR, MYCBP2, TATDN1, BZW2, WDR43, IFIT5, PSME2, HSPD1, NXT1, EAF2, ASH1L-AS1, DDO, IRF9,
B2M, BRD7, IFI44, PPIL1, TLR1, MPDU1, S100P, TAGAP, WIPI1, ETF1, SLC25A52, ATL3, HBEGF, PARP14, MX1, WSB2, EEF1E1, DHX58, NUCLEOLIN, ETS2, SP110, PLSCR1, IFIT1, DCP1A, HNRNPKP3,
FOS, TJP1, MAGT1, ATG12, SYNCRIP, TNIP2, FXYD3, NIPBL, SESTD1, PAIP1, ATIC, BAG2, EPC1, TNFRSF10A, DDX3Y, OSGIN2, ARID3A, POLR1F, DEFB4A, CNOT9, CENPN, PAK1IP1, RBM27, PPP1R3C, MOCOS,
SAMHD1, PHF11, UBE2B, UBXN2A, IL23A, KDELR2, EIF2AK2, GNPNAT1, MIX23, ISG15, SRPK1, LGALS9, TTC32, ARID4B, ZNF644, CREM, RP9, JMJD1C, STX11, LIMA1, RSAD2, TCF12, ISG20, ATP1B1, PRKRIP1,
SBDS, DTX3L, FGFR1OP2, UBQLN1, UBQLNL, PTPN11, KLHDC7B, ZBTB35, SERPINB9, SLC41A2, GPD2, ANKRD12, IPMK, PNPLA8, B3GALT6, DHX36, SDF2L1, FAAH2, RABGGTB, PGM3, HS3ST1, GBE1, HSPA13, H3-5, MMAA,
ZFAND3, HSPA6, TMPRSS4, ELOC, PLEKHA7, SEPTIN11, SAMD9L, REV3L, CDC123, DIMT1, RHBDD1, PTP4A1, CHST15, MANF, CTNNAL1, SPCS3, MX2, PSMA3, FMR1, PPP2R5A, IFI6, TSPAN3, DCUN1D3, PARP12, HSF2,
CDKN1C, ADAM8, MET, CMSS1, TMED5, NR4A3, SNRPF, MDM2, CARINH, INO80, MITD1, IFIT3, YAF2, ARFGAP3, COQ10B, LONRF3, CDR2, DNAJC12, SCYL3, MED1, TMPRSS9, ZNF165, ZNF146, HSCB, TMED10P1,
CCDC174, RAB8A, KLF11, TTC38, DUSP1, PRPF40A, PSME1, TUT7, RPL22L1, ARRDC2, SSR3, IFITM2, ZNF24, C9orf85, SPIRE1, ALOX5, RICTOR, RYBP, ZMYM5, PRKAG1, IFI27, XIAP, HERC6, OFD1, CELF2,
MAP3K8, OXSR1, CSRNP1, DDX60, LURAP1L, CFB, TDRD7, SQOR, SNX29P2, GPCPD1, DUOX2, PTPRH, ATF5, GOLGA4, GNL3, OAS3, FRY, DERL1, BIRC3, MED21, MOV10, BDP1, KDM4C, MRPS18C, SUZ12,
NLK, ASCC3, RDH14, SSR2, ACAT2, SH2D1B, CLCF1, MDM4, CLEC4A, ZNF121, UBE2L6, STARD4, OASL, LMAN1, ODC1, RNF182, TNFRSF11A, SPDEF, AMD1, HOMER1, KYNU, RTP4, EMC2, HES1, PPP4R3B,
NR1D1, MTMR3, KCNS3, TEAD1, NUP88, METTL2A, CSTF1, SRP19, HLA-G, LOC100506737, SENP5, SLC16A14, NAA15, RGPD6, ZNF438, RESF1, H3C15, ZNF543, SRFBP1, ZC3H12A, EXOC8, USP18, TNFAIP2, CD58, ZCCHC2

Decreased expression (300):
DDX56, PCDHGB4, TRAK1, RTL8A, ANAPC4, TRIM29, LIN37, DBN1, GGT6, CNFN, ARL5A, ROPN1B, FTH1, TXN, HINT1, DYDC1, MBOAT2, PRKCI, DSTN, UQCRFS1, PNMA5, ABCB10, RNF187, PPP1R12A, CHDH,
RAB1B, SIRT6, PATZ1, DDAH2, STRADA, COMMD9, SMARCD2, LOC100287015, PRKAB2, IRF2BPL, PERP, SORCS2, HOMEZ, SCAMP5, RTL8C, LOC100133299, SLC23A2, RTN3, EPOR, RPL37, CALM1, FRAS1, LARS1, CORO2B, PRAF2,
NMNAT1, LIAT1, UBE2D2, SP3, CCDC87, KDELR1, NSUN7, PPIL4, DDX54, PAM16, BACE2, VSIR, KIF1B, LEF1, RNASEK, NKX2-1, ASB6, AZIN1, DIXDC1, PDCD6, DIP2B, PLEKHF1, LTO1, GTF2I, VANGL1,
PPP1R16B, SHMT1, ATG4A, RAB40B, CERS6, IL27RA, CECR7, INAVA, SSBP3, GNL1, GDF11, DPYSL2, UBE2V1, MAFB, F12, G6PC3, PALM, SLC16A11, KPNA6, RPS6KA1, KCNH3, MAT2A, ATP6AP1L, TMUB1, YIPF2,
BRI3, MRPL12, PTPRCAP, STK11, CDCA8, TP53AIP1, GSTA5, MED31, PBXIP1, VDAC2, SELENOH, LOC158863, EED, SGO1, LY75, SNX3, WWTR1, CEP126, NAV1, CCDC74B, FLJ21408, MED14, UBQLN2, GLI2, FAM161A,
ARL3, ACTB, DELE1, PREP, STAU1, MARCHF6, TUBA1B, GYS1, LIMS1, ATXN7L3B, REPIN1, DROSHA, NISCH, RPS27A, ERCC2, TOMM40L, CSRP1, FANCF, LDAF1, NAA20, CNTROB, PLEKHA5, TMEM67, CPE, OR7E91P,
SEMA4F, STIM1, GLB1, LEMD2, RPL32, SLC25A3, ELP1, PIAS3, CFAP276, AGPAT1, KIAA0825, ACOX1, RPS4Y2, DGUOK, LOC100133131, BRCA1, SPTBN2, TMPRSS2, CASK, RGMB, SFTA3, DCTN2, ACOX3, USP51, FABP6,
RAPGEF1, SEC11A, IRX3, LAMC1, PPP2R5D, EBF4, RNF11, EIF4ENIF1, CC2D2A, ZBTB45, ARMC9, CFAP96, MRPL52, TTC3, ABCF3, ZFC3H1, NAP1L5, YWHAQ, SELENON, PIM2, TMEM121, RPL14, GPR137B, ARGLU1, SPAST,
PSMD3, UMODL1-AS1, IFTAP, INPP5J, GGNBP2, PROCA1, WFDC6, RPL31, DNAJC18, RCE1, SNRNP70, ABTB1, DHFR, PPP2R5E, NDUFC2, PTP4A3, ACVR1, PJVK, DNAJC4, LRP5, HNRNPU, WHRN, CKS2, KIAA0930, ASB8,
GLMP, SLC46A1, PPP1R3F, CFAP70, STRN4, SRRM1, PARVA, CNPPD1, CAPZB, ARNT, CELSR1, YAP1, PSME3, TSPYL4, FAM3A, TRAPPC9, RALY, SNAP47, PACS1, FPGS, HNRNPUL1, ZMAT3, WBP11, SESN3, RTN4,
DOK3, MPDZ, DDX6, SLCO2A1, WNT11, ZDHHC23, LRP10, NDN, CLTA, GANAB, SDCCAG8, SCGB2A1, ARL17A, POLR2F, LIPE, STK11IP, TMEM132A, LOC158960, TACSTD2, CORT, KLHDC9, ANKRD11, ARL6IP6, FITM1, ALDH1B1,
BDH1, SPAG8, TRIM8, TTLL5, LOC642852, SSBP4, COPS9, MTA1, TRAF5, SLC35B4, TSEN2, ATG4B, ATP6V0C, BFSP1, LTBP4, WFIKKN1, AIFM1, PLSCR3, RAB14, DDB1, EPHB2, CD19, STAR, TIGD1, UCK2

Study: GSE47961
Link: http://www.ncbi.nlm.nih.gov/geo/query/acc.cgi?acc=GSE47961
